Set: sulfinpyrazone-6230
Species: Homo sapiens
Database: Harmonizome dataset CMAP Signatures of Differentially Expressed Genes for Small Molecules
Set type: small molecule perturbation
Association: gene-small molecule associations by differential expression of gene following small molecule perturbation
Measurement: gene expression by microarray

Increased expression (99):
- A4GALT (alpha 1,4-galactosyltransferase (P1PK blood group))
- AKT3 (AKT serine/threonine kinase 3)
- AP1S1 (adaptor related protein complex 1 subunit sigma 1)
- AP2A2 (adaptor related protein complex 2 subunit alpha 2)
- ARID1A (AT-rich interaction domain 1A)
- ASPHD1 (aspartate beta-hydroxylase domain containing 1)
- B3GALT4 (beta-1,3-galactosyltransferase 4)
- BAZ2A (bromodomain adjacent to zinc finger domain 2A)
- BCKDHB (branched chain keto acid dehydrogenase E1 subunit beta)
- BMP2K (BMP2 inducible kinase)
- BMP4 (bone morphogenetic protein 4)
- BTN2A1 (butyrophilin subfamily 2 member A1)
- C8ORF60
- CACTIN (cactin, spliceosome C complex subunit)
- CCNO (cyclin O)
- CGA (glycoprotein hormones, alpha polypeptide)
- CLN6 (CLN6 transmembrane ER protein)
- COL8A1 (collagen type VIII alpha 1 chain)
- CRYGC (crystallin gamma C)
- CXCR2 (C-X-C motif chemokine receptor 2)
- CYLD (CYLD lysine 63 deubiquitinase)
- DAAM2 (dishevelled associated activator of morphogenesis 2)
- DCAF1 (DDB1 and CUL4 associated factor 1)
- DVL2 (dishevelled segment polarity protein 2)
- ECE1 (endothelin converting enzyme 1)
- EVA1B (eva-1 homolog B)
- FGD6 (FYVE, RhoGEF and PH domain containing 6)
- FZD10 (frizzled class receptor 10)
- GADD45G (growth arrest and DNA damage inducible gamma)
- GDPD5 (glycerophosphodiester phosphodiesterase domain containing 5)
- GH1 (growth hormone 1)
- GLS (glutaminase)
- GRB10 (growth factor receptor bound protein 10)
- GRM7 (glutamate metabotropic receptor 7)
- HIF1AN (hypoxia inducible factor 1 subunit alpha inhibitor)
- IGHA1 (immunoglobulin heavy constant alpha 1)
- IGL (immunoglobulin lambda locus)
- IKZF1 (IKAROS family zinc finger 1)
- ING1 (inhibitor of growth family member 1)
- IQCK (IQ motif containing K)
- ITGA8 (integrin subunit alpha 8)
- KDM8 (lysine demethylase 8 (putative))
- KERA (keratocan)
- KHK (ketohexokinase)
- KLHL25 (kelch like family member 25)
- LY86 (lymphocyte antigen 86)
- MAGEA1 (MAGE family member A1)
- MBNL2 (muscleblind like splicing regulator 2)
- MCOLN1 (mucolipin TRP cation channel 1)
- MFAP3L (microfibril associated protein 3 like)
- MID1 (midline 1)
- MLLT10 (MLLT10 histone lysine methyltransferase DOT1L cofactor)
- MMP15 (matrix metallopeptidase 15)
- MTAP (methylthioadenosine phosphorylase)
- MUL1 (mitochondrial E3 ubiquitin protein ligase 1)
- NCOR2 (nuclear receptor corepressor 2)
- NEK11 (NIMA related kinase 11)
- NUP214 (nucleoporin 214)
- OPA3 (outer mitochondrial membrane lipid metabolism regulator OPA3)
- PCM1 (pericentriolar material 1)
- PCOTH (prostate and testis expressed opposite C1QTNF9B and MIPEP)
- PDE10A (phosphodiesterase 10A)
- PDE6C (phosphodiesterase 6C)
- PGAP1 (post-GPI attachment to proteins inositol deacylase 1)
- PIP5K1A (phosphatidylinositol-4-phosphate 5-kinase type 1 alpha)
- PLCB3 (phospholipase C beta 3)
- PLCH1 (phospholipase C eta 1)
- PPP2R3A (protein phosphatase 2 regulatory subunit B''alpha)
- PRDX2 (peroxiredoxin 2)
- PRF1 (perforin 1)
- PYCR3 (pyrroline-5-carboxylate reductase 3)
- R3HCC1L (R3H domain and coiled-coil containing 1 like)
- RASA3 (RAS p21 protein activator 3)
- RCAN3 (regulator of calcineurin 3)
- RCE1 (Ras converting CAAX endopeptidase 1)
- SLC25A23 (solute carrier family 25 member 23)
- SPINK2 (serine peptidase inhibitor Kazal type 2)
- STIM1 (stromal interaction molecule 1)
- SUGP1 (SURP and G-patch domain containing 1)
- SVEP1 (sushi, von Willebrand factor type A, EGF and pentraxin domain containing 1)
- SYBU (syntabulin)
- TMEM161A (transmembrane protein 161A)
- TMEM209 (transmembrane protein 209)
- TMEM63A (transmembrane protein 63A)
- TMPRSS2 (transmembrane serine protease 2)
- TOP6BL (TOP6B like initiator of meiotic double strand breaks)
- TRABD (TraB domain containing)
- TREM2 (triggering receptor expressed on myeloid cells 2)
- UBQLN4 (ubiquilin 4)
- UBXN1 (UBX domain protein 1)
- UTP25 (UTP25 small subunit processome component)
- WDR48 (WD repeat domain 48)
- WIZ (WIZ zinc finger)
- WNT16 (Wnt family member 16)
- WWTR1 (WW domain containing transcription regulator 1)
- ZBTB43 (zinc finger and BTB domain containing 43)
- ZC3H13 (zinc finger CCCH-type containing 13)
- ZNF444 (zinc finger protein 444)
- ZNF76 (zinc finger protein 76)

Decreased expression (97):
PTBP2, DLEU2, HLA-DRB1, NSUN3, KLHL12, BTF3P11, RSPH14, SNX15, ZNF408, CD320, PPIP5K1, SKA1, BBS1, TCTN1, IL15RA, USP5, MRNIP, TIMM50, RIPK1, UBE2NL, SCAI, MRM1, GUF1, C2CD2, NCAM2,
FKBP10, AHDC1, TEAD3, FKBPL, ERCC5, QTRT2, ECI1, SLC2A8, NBAS, DHRS11, SCML1, BBC3, RNF126P1, UGGT1, TMC7, NKAPD1, LOC730101, JMJD1C, PC, CTAGE9, KCNMB3, CHST7, RASA2, LRRC49, SLC16A6,
CWF19L1, UAP1L1, OR7E47P, HAUS6, SLC25A40, MED9, CPPED1, INCENP, EVPL, NBEAL2, RAMP1, CDKN2AIP, CCDC85C, KMT5A, LRP5L, PGM1, NMRK1, HP1BP3, GMEB1, EML4, IL17RA, ELP3, ECHDC1, NR1D2, FOXA1,
ZNF189, FRAT1, RHPN1-AS1, TOPORS, RHBDF2, B4GALNT1, ODF2, MORC3, KCTD20, ANKZF1, FCHSD2, RTL10, B3GNT2, PRR7, WDR18, ZNF211, ZNF83, STAG3, SERPINA3, SNUPN, FMO4, SP140L
